Gene set: CPC014 HT29 6H-BRD-K40175214-10.0
Species: Homo sapiens
Database: Enrichr library LINCS L1000 Chem Pert
Set type: genes differentially expressed after treatment with a drug or compound
Resource: https://clue.io/

Up-regulated or higher (88):
ADCYAP1, ADH5, AGL, AKIRIN2-AS1, AKR1A1, AKR1C1, AKR1C2, ANKRD10, ANXA2P2, APIP, APOOL, ARFGEF1, ARID1A, ARL3, ASCL3, AZI2, BAIAP2, BBX, BNC2, CA14, CACNA1D, CACNG4, CACNG5, CALU, CAPN10,
CASP10, CBLL1, CD209, CDHR1, CHRD, CHRNG, CLEC4A, COQ8A, CRISP1, CRY2, CRYZ, CTRB2, CYBB, DENR, DHRS12, DHTKD1, DIAPH1, DNAH3, DNMT3L, DPT, DSG2, DST, DUSP22, DUSP7, EBP,
EI24, ELAC2, ELAVL1, ENTREP3, EPHA3, ERLIN1, ETV2, FBXO11, GBE1, GM2A, GNB1L, GNL3L, GORASP2, GPER1, GRID2, GRIN2A, HIGD1B, HIGD2A, HK1, JPT2, KIAA0753, KNG1, MAMLD1, MRPL12, NOTCH1,
NTRK2, PKP3, POP4, PROS1, PSMA7, PTMA, PTPRF, RECK, REG1CP, TLCD3A, TP53BP1, VAV3, VWA7

Down-regulated or lower (64):
- CORIN (corin, serine peptidase)
- PSMG1 (proteasome assembly chaperone 1)
- IGFBP2 (insulin like growth factor binding protein 2)
- CLDN11 (claudin 11)
- CCDC85C (coiled-coil domain containing 85C)
- GAPVD1 (GTPase activating protein and VPS9 domains 1)
- PPIA (peptidylprolyl isomerase A)
- BCL2L1 (BCL2 like 1)
- ATP8B4 (ATPase phospholipid transporting 8B4 (putative))
- BTD (biotinidase)
- GAS2 (growth arrest specific 2)
- TNFAIP8 (TNF alpha induced protein 8)
- JMJD7 (jumonji domain containing 7)
- FGF2 (fibroblast growth factor 2)
- CDK13 (cyclin dependent kinase 13)
- ACSBG1 (acyl-CoA synthetase bubblegum family member 1)
- CD84 (CD84 molecule)
- CHD8 (chromodomain helicase DNA binding protein 8)
- IGFBP1 (insulin like growth factor binding protein 1)
- GMDS (GDP-mannose 4,6-dehydratase)
- FTCD (formimidoyltransferase cyclodeaminase)
- HLA-DRA (major histocompatibility complex, class II, DR alpha)
- CHMP6 (charged multivesicular body protein 6)
- BCL6 (BCL6 transcription repressor)
- AGFG2 (ArfGAP with FG repeats 2)
- AADAC (arylacetamide deacetylase)
- EXO5 (exonuclease 5)
- LDHC (lactate dehydrogenase C)
- C14orf93 (chromosome 14 open reading frame 93)
- FKBP4 (FKBP prolyl isomerase 4)
- TLE6 (TLE family member 6, subcortical maternal complex member)
- PKLR (pyruvate kinase L/R)
- SH3BP5 (SH3 domain binding protein 5)
- RXYLT1 (ribitol xylosyltransferase 1)
- AKR1B1 (aldo-keto reductase family 1 member B)
- CHD7 (chromodomain helicase DNA binding protein 7)
- P4HTM (prolyl 4-hydroxylase, transmembrane)
- IMPG1 (interphotoreceptor matrix proteoglycan 1)
- CACNA1I (calcium voltage-gated channel subunit alpha1 I)
- MACF1 (microtubule actin crosslinking factor 1)
- LPGAT1 (lysophosphatidylglycerol acyltransferase 1)
- CCL18 (C-C motif chemokine ligand 18)
- HUNK (hormonally up-regulated Neu-associated kinase)
- EED (embryonic ectoderm development)
- ZNF83 (zinc finger protein 83)
- CILP (cartilage intermediate layer protein)
- TXNL4B (thioredoxin like 4B)
- EDA2R (ectodysplasin A2 receptor)
- DPP6 (dipeptidyl peptidase like 6)
- FUT9 (fucosyltransferase 9)
- ANKHD1 (ankyrin repeat and KH domain containing 1)
- HNRNPAB (heterogeneous nuclear ribonucleoprotein A/B)
- TNIP1 (TNFAIP3 interacting protein 1)
- ACRV1 (acrosomal vesicle protein 1)
- ELAVL4 (ELAV like RNA binding protein 4)
- MYO1F (myosin IF)
- TDRD3 (tudor domain containing 3)
- COL4A3 (collagen type IV alpha 3 chain)
- COPB2 (coat protein complex I subunit beta 2)
- ABCC6 (ATP binding cassette subfamily C member 6)
- ARL1 (ARF like GTPase 1)
- IL16 (interleukin 16)
- DNASE1L1 (deoxyribonuclease 1 like 1)
- CD55 (CD55 molecule (Cromer blood group))
